Subacute Phases Resource Understanding GSE45376 1
Mus musculus, Enrichr library RNAseq Automatic GEO Signatures Mouse

Study: GSE45376
Set type: genes differentially expressed between conditions of a GEO RNA-seq study

Up-regulated or higher (250):
Actn1, Akr1b8, Angptl4, Ano6, Anxa2, Apobec3, Arg1, Arpc1b, Asf1b, Atf3, Aurka, Aurkb, B4galt1, Bmp1, Bst1, Btg1, Btg2, C1ra, C4b, C5ar1, Calu, Capg, Cbr2, Ccn5, Ccnf,
Ccr1, Ccr5, Cd109, Cd151, Cd44, Cd63, Cd93, Cdc20, Cdc6, Cdca4, Cdca5, Cdca8, Cdk1, Cdk2, Cdkn2c, Cebpb, Ch25h, Chaf1b, Cks1b, Clec4a1, Clec4d, Clic1, Cnn2, Cnn3, Col4a1,
Col5a3, Colec10, Ctsc, Cyb5r3, Dab2, Dusp6, Ecm1, Efemp2, Ehbp1l1, Ehd4, Lbp, Eif4a1, Eif4ebp1, Emilin1, Emp1, Emp3, Espl1, Fbln2, Fgf2, Fgr, Flna, Fn1, Fosl2, Foxm1, Furin,
Fxyd5, Gadd45a, Gch1, Gfpt2, Gm5150, Gpr35, Gpx1, Gpx3, Gtse1, H6pd, Hbb-bs, Hmox1, Hnrnpf, Hsd3b7, Dap, Icam1, Ier5, Ifitm2, Igf2bp2, Igfbp4, Igfbp7, Il17ra, Il1r1, Il4ra, Itga5,
Itgam, Jak3, Jun, Junb, Elk3, Kctd11, Kif18b, Kif20a, Kif2c, Klf6, Ldha, Lgals1, Lgals3, Lgals3bp, Lmnb1, Lrp10, Lrr1, Ltbr, Mapkapk2, Mcl1, Mcm3, Mcm5, Mcm6, Mcub, Melk,
Mical1, Mlkl, Mmp19, Ms4a6d, Msn, Myd88, Myh9, Myl12a, Myo1c, Ncaph, Nek6, Nfkb2, Niban2, Nlrc5, Nradd, Nupr1, Oaf, Oas1a, Olfml3, Osmr, P4hb, Pabpc1, Parp3, Pclaf, Pcna,
Pdia4, Pdia5, Pdia6, Pdpn, Pfn1, Pgd, Pgm1, Piezo1, Pilra, Pimreg, Plaur, Plbd1, Plekhg2, Plk1, Plod3, Plp2, Plscr3, Plxnd1, Pnp, Pole2, Ppp1r14b, Ppp1r18, Pros1, Prss23, Ptbp1,
Rbp1, Rbpms, Rhbdf1, Rhoc, Rhoj, Ripk3, Zfp36, Rnh1, RP24-176A1.3, Rplp0, Rps27l, Rps4x, Rras2, Rrm2, Runx1, S100a11, S100a4, S100a6, S1pr3, Sbno2, Sdc1, Sec61a1, Septin9, Serpina3n, Serping1,
Serpinh1, Sgk1, Shc1, Shisa5, Sipa1, Sirpb1c, Slc16a3, Slc28a2, Slc39a1, Slfn2, Snai1, Spidr, Srgn, Steap3, Sting1, Stx11, Surf4, Susd6, Tagln, Tagln2, Tax1bp3, Tcf19, Tfpi2, Tgfbi, Tgm2,
Thbs1, Tk1, Tmem176a, Tmem176b, Tmem198b, Tnc, Tnfrsf1a, Tnfrsf23, Tpm3, Tpm4, Trim47, Trip13, Troap, Tspan4, Tspo, Tuba1c, Ube2c, Uhrf1, Vasp, Vim, Wbp1l, Wwtr1, Ybx1, Zbtb42, Zfp36l2

Down-regulated or lower (250):
Nap1l3, Per3, Klhl1, Lingo4, Zc3h12b, Vwc2l, Grid2, Dennd11, Greb1l, Wdr17, Gm21985, Adarb2, Usp31, Tmem191, Fbxo7, Efcc1, Epm2aip1, Cdkl4, Ppp1r9a, Dnajc6, Zscan18, Cldn10, Letm2, Edil3, Lypd6b,
Grin2a, Tmem255a, Glra3, Ankrd24, 4930432E11Rik, Ptchd1, Gprc5b, Pls1, Pak5, Nudt10, Uts2b, Lrrc4c, Nat8f3, Kcnn2, D930020B18Rik, Lsamp, Fads6, Myh14, Pcdh11x, Tmem229a, Rnf112, Grin3a, Olig3, Cttnbp2, Olfm3,
Asah2, Cpeb3, Ppm1e, Zfp30, Tmem178b, Slitrk3, Cyp2s1, Dpf3, Epha4, Nol4, Ndst4, Shroom2, Chodl, Sparcl1, Plekhh1, Mmel1, Slc6a11, Gabrb2, Frem3, Glrb, Dcun1d4, Slc30a10, Dgke, Ca7, Myocos,
Rgs6, Gabrq, Tmem44, Agbl4, Ttc3, Lamtor3l, Grm3, Tex52, Gpm6a, Ntng1, Nalcn, Rimbp2, Lmo3, Dscam, Esrrg, Kcns2, Syn3, Ica1l, Rps6ka6, Akap5, AF529169, Xk, Lgr5, Gpr101, Nova1,
Slc5a7, Kcnd2, Birc7, Lrrc75b, Fgf14, Cap2, Fstl5, Cntn4, Rhbdl3, Itpka, Itih3, Fn3k, Jph1, Ankub1, Klhl4, Egfl6, Syt10, Rhbdl1, Prkcg, Shisa9, Ccser1, Cacnb2, Tle2, Mrap2, Klhl32,
Alox8, Ahcyl2, Sox1, A930017M01Rik, Ankrd34b, Ipcef1, Slc7a10, Nlgn1, Chrm2, Fam81a, Ahcyl1, Epm2a, Magi2, Slc2a13, Trhr, Ankrd35, Abcc12, Dixdc1, Frmd5, Tdrd6, Gucy2e, Prelid3a, Hecw2, Gsg1l, Fnbp1,
Insyn2b, Plaat1, Csmd3, St8sia1, Peg10, Usp11, Prodh, Rims2, Clmn, Dao, Oprk1, Usp29, Cdkl5, Slc5a11, Dab1, Slc25a27, Arhgef9, Gucy1b1, Sorcs1, Grm1, Myoc, Hlf, Ighm, Cpne9, Cntnap5a,
Adcy2, Btbd3, Gria1, Enpp5, Extl1, Chic1, Lemd1, Ppargc1a, Ddx3y, Trpm2, Sntg1, Dgkb, Gnai1, Snx32, Satb1, Ss18l1, Prlr, Grin2c, Zdbf2, Bcl7a, Pnma3, Wasf3, Ldb3, Wnk3, Rab11fip4,
Sertm2, Slitrk4, Gabra3, Rec8, Rgs11, Med12l, Vwa5b1, Whrn, D430041D05Rik, Smim45, Smyd1, Zfp612, Rasgrp2, Kirrel2, Tlcd1, Ppp1r1b, Nr3c2, Abat, Chst9, Spock3, Or10ad1, Aldh5a1, Ankrd6, Crocc, Cdh7,
Elovl2, Ptprd, Nsg2, Ajm1, Adgrb3, Grin3b, Upp2, Phactr3, Ciart, Gpr12, Kcnj14, Aldob, Pygo1, Slc24a2, Plppr3, Cdh12, Htr5a, Rab37, Kcnj3, Ntm, Spag1, Hhatl, Sowaha, Pbx3, Creg2
